# IGDCC3

Organism: Homo sapiens
Source: Harmonizome dataset CM4AI KOLF21J CRISPRi Gene Perturbation Atlas
Set type: gene perturbation
Association: gene-gene perturbation associations by differential expression of gene A following perturbation of gene B
Measurement: gene expression by RNA-seq

immunoglobulin superfamily, DCC subclass, member 3.  (NCBI Entrez Gene Database, 9543)

Increased expression (261):
ADGRG1, AGAP2, NTRK2, RD3, POM121L2, BMP8A, PAPOLB, SOX21, ZNF441, EPX, SLC28A2, CHRD, TRIM55, ANXA13, FIBIN, DHRS9, ENTPD8, XIRP2, CD226, PON1, NDST4, DUSP13B, GAD2, KCNK15, PRR29,
ZNF99, NT5C1B, GPRC6A, PLXNB3, FABP1, CRB1, SSTR1, SERPINE3, KCNJ5, ASB17, LILRB3, HORMAD1, SLC25A45, TM4SF20, UCP1, NEU3, GPR26, PECAM1, RPEL1, ANKRD34A, MYL7, SLC22A9, OR6J1, CENPQ, ALDH8A1,
FGF6, FGF7, PCDHGA11, SP4, ACOT12, DIO1, SLC39A2, ABCG4, BSX, GUCY2F, PTGER4, TAF1D, MEIKIN, C8orf74, ACTR8, MISP, SNAI2, NXPH4, PRR20G, CAPN9, MYH7, SIM1, TMIGD1, PDC, TMPRSS6,
IQCF1, HBA2, SAG, TSPAN1, C3AR1, ERVW-1, CPNE8-AS1, CIMAP1B, RHEX, EZHIP, GARIN1A, SPDYE9, DIPK1C, PLPP4, DERPC, KARS1, OR51M1, COX8C, OR10AG1, GJA3, FOXQ1, HMGCLL1, FOLR1, CD2, CLEC12A,
ZNF503, WDR87, IGFL3, TMEM120B, PRLHR, GAGE2A, OOSP1, C7orf57, BARX2, CELA2A, CDSN, IDO2, CBLN3, CD79A, C1orf87, PCDHA3, CYP2E1, TOPAZ1, KLF4, TAGLN3, JSRP1, SLC7A9, WFDC1, GLT1D1, FAM177B,
SLC6A13, APOC4, CLEC4C, CYP2A6, DPRX, PSMD7, ERMN, RABAC1, PYHIN1, BMX, MORC1, NACA2, LRRC46, CTF1, LCT, CERKL, GABRR2, PCDHGA3, APBB1IP, CTSS, CA5A, UBXN10, NADK2, CCNI2, RBBP8NL,
EFCAB12, FAM151A, ETV3L, BTG4, ARL9, LY96, SLCO2B1, EVPLL, MUC17, IL40, CLEC18C, IL1A, TEKT5, DHH, CYP26B1, PDZRN4, PRPH, GSDMA, TWIST1, ABCD2, AREG, CD80, LAMP3, GCM2, CHRM1,
DUOXA1, FUT3, ARMCX2, FITM1, ADGRF4, KCNH3, C10orf90, HIGD1C, R3HDML, ISLR2, NFRKB, ASCL3, GPRC5D, TAS2R46, TGM4, IFNK, CYP3A43, ST18, PSORS1C1, POU3F2, NUTM2A, ALOX15B, TBC1D26, SUN3, TMIGD3,
ACKR3, SLFN12L, DDRGK1, PDE2A, SLC68A1, IFIT1, PGM5, C16orf86, MYZAP, KYAT1, LOC124902436, MATCAP2, ARFGAP2, CPVL, GLI3, PPP4R3B, NFKBID, ALS2CL, UBAP1, MBLAC1, CCDC196, LMO2, PCSK5, CCDC77, MARVELD3,
MYO3A, COX6C, ESRRA, FMNL3, TSPAN6, REPS1, TMEM230, DCXR, PLA2G4C, AADAT, KEL, VPS39, KLHDC4, STK38L, ZNF230, ITPR2, RPS15, SLC16A14, ALDH1A3, LY6E, PSMG1, YJU2B, TFIP11, SH3BGRL2, CLCN6,
ZNF550, PEX13, TRIM24, MARCHF3, SEPHS2, RPA1, RBM19, PFDN6, KDM1B, IDH1, TOB1

Decreased expression (116):
- KDM6B (lysine demethylase 6B)
- CACNA1I (calcium voltage-gated channel subunit alpha1 I)
- MEOX2 (mesenchyme homeobox 2)
- INSYN1 (inhibitory synaptic factor 1)
- SHD (Src homology 2 domain containing transforming protein D)
- AGFG2 (ArfGAP with FG repeats 2)
- CHD9 (chromodomain helicase DNA binding protein 9)
- UXT (ubiquitously expressed prefoldin like chaperone)
- ELL3 (elongation factor for RNA polymerase II 3)
- TTF2 (transcription termination factor 2)
- PM20D1 (peptidase M20 domain containing 1)
- JMY (junction mediating and regulatory protein, p53 cofactor)
- BMP8B (bone morphogenetic protein 8b)
- PPL (periplakin)
- GNG8 (G protein subunit gamma 8)
- ZNHIT3 (zinc finger HIT-type containing 3)
- STAB1 (stabilin 1)
- ATP8B3 (ATPase phospholipid transporting 8B3)
- HSBP1L1 (heat shock factor binding protein 1 like 1)
- GRAMD2A (GRAM domain containing 2A)
- DPP7 (dipeptidyl peptidase 7)
- HNF1B (HNF1 homeobox B)
- MYOT (myotilin)
- S1PR3 (sphingosine-1-phosphate receptor 3)
- TVP23A (trans-golgi network vesicle protein 23 homolog A)
- PIK3C3 (phosphatidylinositol 3-kinase catalytic subunit type 3)
- PPARD (peroxisome proliferator activated receptor delta)
- ZDHHC4 (zDHHC palmitoyltransferase 4)
- SH2D6 (SH2 domain containing 6)
- PAX5 (paired box 5)
- CSMD3 (CUB and Sushi multiple domains 3)
- ALPK2 (alpha kinase 2)
- NDFIP2 (Nedd4 family interacting protein 2)
- NIPAL2 (NIPA like domain containing 2)
- KCNS1 (potassium voltage-gated channel modifier subfamily S member 1)
- HPD (4-hydroxyphenylpyruvate dioxygenase)
- PRPH2 (peripherin 2)
- CDHR4 (cadherin related family member 4)
- SPATA13 (spermatogenesis associated 13)
- DLEC1 (DLEC1 cilia and flagella associated protein)
- COX6A2 (cytochrome c oxidase subunit 6A2)
- FAM168B (family with sequence similarity 168 member B)
- MLIP (muscular LMNA interacting protein)
- SYNE3 (spectrin repeat containing nuclear envelope family member 3)
- GPR61 (G protein-coupled receptor 61)
- ITGA3 (integrin subunit alpha 3)
- CNOT6 (CCR4-NOT transcription complex subunit 6)
- CLYBL (citramalyl-CoA lyase)
- LENG9 (leukocyte receptor cluster member 9)
- TM4SF18 (transmembrane 4 L six family member 18)
- CES2 (carboxylesterase 2)
- CLUL1 (clusterin like 1)
- HIVEP3 (HIVEP zinc finger 3)
- CORT (cortistatin)
- TRPM3 (transient receptor potential cation channel subfamily M member 3)
- ABTB3 (ankyrin repeat and BTB domain containing 3)
- PGAM5 (PGAM family member 5, mitochondrial serine/threonine protein phosphatase)
- PDCL (phosducin like)
- GRIK1 (glutamate ionotropic receptor kainate type subunit 1)
- ZNF18 (zinc finger protein 18)
- MPDZ (multiple PDZ domain crumbs cell polarity complex component)
- RNF138 (ring finger protein 138)
- ALYREF (Aly/REF export factor)
- MSL1 (MSL complex subunit 1)
- SEMA6D (semaphorin 6D)
- RNFT2 (ring finger protein, transmembrane 2)
- PLPPR4 (phospholipid phosphatase related 4)
- C2orf72 (chromosome 2 open reading frame 72)
- PKHD1 (PKHD1 ciliary IPT domain containing fibrocystin/polyductin)
- GLB1L2 (galactosidase beta 1 like 2)
- NEURL2 (neuralized E3 ubiquitin protein ligase 2)
- RFC3 (replication factor C subunit 3)
- LSG1 (large 60S subunit nuclear export GTPase 1)
- RELCH (RAB11 binding and LisH domain, coiled-coil and HEAT repeat containing)
- MED6 (mediator complex subunit 6)
- ACOT13 (acyl-CoA thioesterase 13)
- CATSPERQ (catsper channel auxiliary subunit theta)
- EFCAB5 (EF-hand calcium binding domain 5)
- IFI27 (interferon alpha inducible protein 27)
- ZNF883 (zinc finger protein 883)
- DTNA (dystrobrevin alpha)
- SLC71A2 (solute carrier family 71 member 2)
- TAF4 (TATA-box binding protein associated factor 4)
- KCTD11 (potassium channel tetramerization domain containing 11)
- SCNN1A (sodium channel epithelial 1 subunit alpha)
- UVSSA (UV stimulated scaffold protein A)
- RPS27 (ribosomal protein S27)
- CCDC28A (coiled-coil domain containing 28A)
- SEC61A1 (SEC61 translocon subunit alpha 1)
- FBXO31 (F-box protein 31)
- SMAP2 (small ArfGAP2)
- GLMN (glomulin)
- MYH10 (myosin heavy chain 10)
- ACTR3B (actin related protein 3B)
- RTL10 (retrotransposon Gag like 10)
- TBL1X (transducin beta like 1 X-linked)
- USP15 (ubiquitin specific peptidase 15)
- FAM219B (family with sequence similarity 219 member B)
- CHTOP (chromatin target of PRMT1)
- C1GALT1 (core 1 synthase, glycoprotein-N-acetylgalactosamine 3-beta-galactosyltransferase 1)
- EHBP1 (EH domain binding protein 1)
- SYNE1 (spectrin repeat containing nuclear envelope protein 1)
- CLPSL1 (colipase like 1)
- EPRS1 (glutamyl-prolyl-tRNA synthetase 1)
- IGDCC3 (immunoglobulin superfamily DCC subclass member 3)
- ROBO2 (roundabout guidance receptor 2)
- CENPVL3 (centromere protein V like 3)
- HERC2 (HECT and RLD domain containing E3 ubiquitin protein ligase 2)
- SENP1 (SUMO specific peptidase 1)
- DNM2 (dynamin 2)
- ANAPC2 (anaphase promoting complex subunit 2)
- KLHDC8A (kelch domain containing 8A)
- ADAMTS18 (ADAM metallopeptidase with thrombospondin type 1 motif 18)
- CNIH1 (cornichon family member 1)
- ACSL6 (acyl-CoA synthetase long chain family member 6)
- CDH26 (cadherin 26)
